Gene list: GSE122509,GSE122513 3 V 0 IBRUTINIB HUMAN
Species: Homo sapiens
Database: Enrichr library RummaGEO DrugPerturbations 2025
Study: GSE122509, GSE122513
Set type: genes differentially expressed after treatment with a drug or compound
Resource: https://rummageo.com/

Up-regulated or higher (361):
A2ML1, ACSL3, ADAMDEC1, ADAMTS16, AGAP1, AGO4, AIM2, AKAP7, AKAP9, AKIRIN2, AKT3, AMOT, ANKRD12, ANKRD36, ANKRD36B, ANKRD37, ANKRD52, AP2B1, APBB1, ARHGAP9, ARHGEF40, ARPP21, ASAP1, ASPHD1, ASPNAT,
ATP1B3, ATRX, AUTS2, B4GALNT1, B9D1, BAIAP2L1, BARD1, BAZ2B, BCAR1, BCAR3, BCL7A, BEST3, BICD1, BLOC1S1, BRD3, BRMS1L, BTRC, C15orf61, C18orf54, C1GALT1, C1QTNF3, C22orf39, C8orf82, C8orf88, CABLES1,
CALB2, CALM3, CAMSAP2, CAND1, CARMIL1, CASQ2, CBX1, CCDC110, CCDC121, CCDC50, CD1D, CD276, CDC42SE1, CDKL4, CDV3, CECR2, CEP128, CFTR, CHD7, CHN1, CIITA, CKM, CLASP1, CLIP1, CLMN,
CNIH2, CNKSR3, COMMD3, CORO2A, CPEB4, CRACD, CSPP1, CTNNBIP1, CTTN, CYP51A1, DCTN2, DENND4A, DHDH, DMRTC1B, DNAH10, DNMT3A, DST, DUSP16, DYNC1H1, DYNC2I1, EEF1G, EFHC1, EFNB1, EGFL7, EIF2AK4,
ELAPOR1, ENAH, EPB41L1, EPB41L4B, EPN2, ERICH3, FAM229B, FBXO45, FER, FGF18, FMNL3, FNBP1L, FNIP2, FOXN3, FOXO3, FRYL, FSCN3, FYCO1, GADD45G, GALNT6, GDE1, GLCCI1, GNPDA1, GOLGA7B, GPBP1,
GPC6, GPLD1, HBEGF, HDAC4, HDGFL3, HMBOX1, HMGCR, HNRNPLL, HOXA10, ICA1L, IFIT1, IFT57, IKZF1, IL18BP, ILDR2, ING5, INPP1, INPP5K, INTS8, IPO5, IQCE, IQSEC1, IRAG2, IRGQ, IRS2,
ITM2A, ITPR2, JAK2, KCNK12, KDM1B, KDM5B, KDM7A, KIF1C, KLHL5, LACTB, LEF1, LLGL1, LOC102724560, LPP, LRBA, LRCH4, LRFN3, LRRC37B, LRRC8B, LZTS2, MAF, MAFA, MAN1A2, MARCKS, MARK4,
MCRIP1, MDM2, MEF2A, MEF2C, MEIS2, MEST, METAP1, METTL9, MEX3A, MGST3, MICALL2, MIMS2, MLLT11, MNS1, MORN2, MPZL1, MTCL1, MTRFR, MYO9A, N4BP2, NBPF1, NBPF10, NBPF15, NBPF8, NBR1,
NCOA1, NCOA7, NECAB1, NEK6, NETO2, NFATC3, NFKB2, NINL, NME4, NT5C3B, NUMA1, OAZ2, OCA2, OLFM3, OPTN, OR10G4, OSR2, OTUD7B, PCDHA4, PCGF5, PCNX1, PDE3B, PELI1, PELI2, PFN2,
PHACTR4, PHIP, PIK3R3, PIM2, PKHD1, PKLR, PKMYT1, PLAC8, PLCB1, PLPP5, PNISR, PNPLA8, PNRC1, PPP1R3D, PRDM1, PRDM2, PRKAR2B, PRPF40B, PRSS37, PRXL2A, PSMB5, PTBP2, PTEN, PTK2, PTMS,
PTPN2, PTPRF, RAB11A, RAB3IP, RAB40B, RAB9B, RABIF, RAP1GDS1, RHOBTB3, RNF11, RNF213, RPL34, RPL37, RPL5, RRAGA, RRAGD, RSF1, SARM1, SAYSD1, SBK1, SC5D, SCAPER, SCCPDH, SDC1, SEC62,
SELENOW, SEPTIN11, SERAC1, SESTD1, SFMBT1, SFTPA2, SH3BP2, SH3GLB1, SIRPA, SKOR1, SLC25A35, SLC37A3, SLC48A1, SMARCA1, SMIM10L1, SNTB2, SNX24, SNX7, SOAT2, SOCS4, SOX11, SPATA17, SPIB, SSTR3, ST3GAL5,
STXBP4, SUDS3, SYNE2, TAOK1, TASOR, TBL2, TCAF1, TCF7L2, TDRP, TESMIN, TET1, TFDP2, TLCD5, TMEM120A, TMEM132B, TMEM183A, TMEM237, TMEM74, TMOD4, TMT1A, TMTC3, TP53BP1, TPGS2, TPMT, TRIM24,
TRIM36, TSC22D1, TSEN34, TSHR, TTL, TTLL7, TUBA1A, TYRO3, UBASH3B, UBE2H, UBE2J1, UBN2, UBQLN2, UNC13C, USP46, UTP3, VPS13B, WDTC1, WSB2, WWC3, YPEL5, ZBED6, ZDHHC18, ZDHHC2, ZDHHC9,
ZFHX2, ZFP90, ZMYM4, ZMYND11, ZNF217, ZNF362, ZNF703, ZNF84, ZNRF1, ZRSR2, ZSCAN32

Down-regulated or lower (372):
A4GALT, ABHD14A, ABHD18, ABI3, ACTR2, ADAMTS13, ADD3, ADM2, ADORA2B, ADPRHL1, AEBP1, AFF3, AGAP2, AHNAK2, AK1, AKAP1, ALPK1, AMHR2, ANGPTL8, ANXA1, ANXA6, APOBEC3C, APOBEC3H, APOL6, ARAP2,
ARFGEF2, ARHGAP30, ARHGDIA, ARHGDIB, ARHGEF18, ARHGEF6, ARID5A, ARL11, ARPC5L, ATP5IF1, ATP8A2, ATXN7L1, B2M, BAHCC1, BASP1, BCL11A, BMS1, BRI3BP, BZW2, CALHM5, CAMK4, CANX, CCDC34, CCDC69, CCDC78,
CCNB1, CCR1, CCR7, CD19, CD38, CD74, CDCA7L, CELF2, CEP41, CHAF1A, CHCHD7, CHD4, CHI3L2, CHST12, CHST15, CLEC2D, CLSTN1, CNRIP1, COL1A1, COL24A1, COL9A3, CORO1A, CPT1A, CPT2, CREB5,
CRTAP, CTPS1, CTSH, CTSS, CUX2, CXXC5, CYBA, CYP4F12, CYRIA, CYTIP, DAPP1, DDX56, DENND2A, DEPP1, DGKD, DGKE, DHFR, DHX37, DIP2C, DNAJC5, DNPEP, DOCK2, DPYSL2, EGLN3, EIF1AX,
EIF5AL1, ELF4, ELMO1, EPHB2, ETS2, FABP6, FADS2, FAH, FAM107B, FEN1, FGR, FKBP5, FLNB, FNDC10, FOXN4, FOXO1, FRY, GATAD2A, GATB, GCNT1, GFI1, GFRA3, GLUL, GMNN, GNL3,
GPR155, GPR183, GRB2, GRIK3, GRK1, GSTP1, GYS1, H2AC21, HBD, HES2, HIVEP2, HLA-A, HLA-B, HMGN5, HNRNPU, HOXC4, HPS4, HR, HSPA8, HSPD1, ID2, ID3, IDH3A, IFI16, IFI30,
IL10RA, IL16, IL2RG, INKA1, INPPL1, IQGAP2, IRF1, ITPR3, ITSN1, IVD, JAK3, JAZF1, JDP2, KCNAB2, KCNH8, KIAA0930, KLHL26, KLHL3, LAMA5, LAPTM5, LBR, LGALS1, LGALS9, LHX2, LIMD2,
LIME1, LMCD1, LPL, LPXN, LRP8, LRRN1, LYN, MACC1, MAN2B1, MAP3K5, MAPKAPK2, MBNL1, MCCC2, MCM8, METAP2, METRNL, METTL26, MGLL, MLLT1, MPZ, MRM1, MRM2, MRPL15, MRPL4, MRPL54,
MRPL58, MRPS18B, MRPS34, MS4A1, MT1F, MT2A, MTREX, MUSK, MYH9, MYO18A, MYO1D, MYO1F, N4BP3, NAT10, NDUFA10, NDUFA9, NDUFS6, NLRC5, NMI, NNT, NOC2L, NPTX1, NRP2, NTNG2, NUMBL,
ODR4, OGDH, OS9, PA2G4, PARD3, PBK, PDE9A, PDGFA, PEG10, PHF5A, PIK3CG, PKD1, PKDREJ, PKM, PKP4, PLEKHA2, PLK1, PLXND1, PMEPA1, PMP22, POLK, POLR1G, PPARGC1B, PPIF, PPIL4,
PPP1R2B, PPP1R9B, PPP3CA, PPTC7, PRG2, PRKCA, PROX1, PRR29, PSD4, PSMB9, PSME1, PTGS1, PTPN7, PTPRC, RAB35, RASSF2, RASSF3, RBBP7, RBX1, RECQL, RFTN1, RIPOR2, RMND5A, RPS6KA2, RPS6KL1,
RRBP1, RRP15, RUNX3, RWDD2B, S100A4, S1PR4, SAMD10, SCAF4, SCN3A, SELENOK, SEPSECS, SEPTIN6, SEPTIN7, SEPTIN9, SETD7, SFPQ, SH3PXD2A, SHANK1, SHOC2, SIGLEC5, SINHCAF, SLC16A14, SLC17A9, SLC43A2, SLC49A3,
SLC5A10, SMARCA4, SMG7, SMIM14, SNX5, SORL1, SP140L, SPATA13, SPC25, SPCS3, SPRYD7, SPTBN4, SRGAP2B, ST14, ST3GAL1, STAT5A, STAT6, STK10, SUB1, SUCLG2, SVIL, SWAP70, SYNGR1, TACC3, TAGAP,
TAGLN2, TAOK3, TARP, TENM2, TENT5C, TEX52, TFEC, TIMM17A, TIMMDC1, TLR4, TLR6, TMC6, TMEM184A, TMSB4X, TNFRSF10A, TNFRSF13C, TNFRSF14, TNFRSF1B, TOP2A, TOX4, TPCN2, TPM2, TRAF3IP3, TRIM25, TRIM44,
TRPM2, TRPS1, TUBA4A, TUBB2B, UBB, UBD, USP36, UTP18, UTRN, VEGFB, VOPP1, WDFY4, WIPI2, ZFP42, ZMAT2, ZMIZ1, ZNF22, ZNF619, ZNF80, ZNG1C, ZNHIT6, ZNRD2
